Organism: Homo sapiens
Source: Harmonizome dataset Carcinogenome Chemical Perturbation Carcinogenicity Signatures
Set type: small molecule perturbation
Association: gene-small molecule perturbation associations by differential expression of gene following small molecule perturbation
Measurement: gene expression by L1000 assay

Increased expression (23):
FKBP14, SLC1A4, HLA-DRA, LGMN, HLA-DRB1, PIK3C3, PACSIN3, TBC1D31, DENND2D, ADRB2, SLC5A6, METTL4, GTPBP8, AKAP8, LOC102723713, SCAND1, ZNF76, NDUFS4, PLXDC1, RAPGEF1, TRAPPC6A, CSNK1A1, SREK1

Decreased expression (31):
NSDHL, HMG20B, CD320, ACAA1, RBM34, SSR4, TUBA4A, CORO1A, GRWD1, YY1AP1, MTERF3, CETN2, KRT14, IRAK1, ILK, DFFA, IKBKG, BCAP31, VBP1, FAM50A, NAA10, EZH2, IDH3G, MTM1, PTPN1,
ZNF185, RHOF, PAF1, HAUS7, SDC4, MSMO1

Gene set: CRCGN015_MCF10A.TP53.M_24H:K21
kynurenic-acid 11.51 um perturbation at 24 h in MCF10A.TP53.M (Carcinogenome)
